# A549 MLN8054 1ΜM 72H

Organism: Homo sapiens
Source: Enrichr library Sciplex Drug Perturbation Signatures 2025
Set type: genes differentially expressed after treatment with a drug or compound
Resource: https://jaspar.elixir.no/

Up-regulated or higher (500):
AAK1 ABCA1 ABCA12 ABCC1 ABCC4 ABHD17C ABHD2 ABHD3 ABL2 ABLIM1 ABTB2 ABTB3 ACADVL ACAP2 ACBD3 ACER2 ACOT9 ACYP2 ADAM17 ADAM23 AFF1 AGFG1 AHNAK2 AKAP12 AKAP13
AKR1B1 AKR1C1 AKT3 ALCAM ALDH3A1 ALDH3B1 AMIGO2 ANK3 ANKRD11 ANKRD12 ANKRD27 ANKRD28 ANKRD33B ANTXR1 APP APPL2 ARHGAP5 ARHGEF28 ARHGEF3 ARID4A ARIH1 ARL15 ARL4C ARMC9 ARSL
ASAH1 ASAP1 ASCC3 ATOSA ATP6V1D ATP6V1H ATP9A ATRX ATXN10 ATXN3 ATXN7L1 AUTS2 B4GALT1 BABAM2 BAX BAZ2B BCAS3 BCL2L1 BICC1 BICD1 BMPR1B BTBD7 BTBD9 C1D CA12
CAB39 CALD1 CALR CAMK1D CAPN2 CASK CASTOR2 CD63 CDC42BPA CDC42BPB CDH17 CDK12 CDPF1 CDR2 CEMIP2 CEP85L CERT1 CHD9 CHKA CHORDC1 CLDN2 CLINT1 CMIP CNNM2 COL11A1
COL18A1 COL4A2 COL4A5 COPA COQ10B CORO1B CP CPA6 CPEB2 CPEB4 CPNE8 CPPED1 CREBBP CREM CSNK1D CSNK1G3 CSPP1 CST3 CSTPP1 CTNNB1 CTSB CTSD CTSL CTTN CXXC1
CYFIP2 CYP24A1 CYRIB DDB2 DENND1B DGKG DHRS3 DLG5 DNAAF9 DNM1 DOCK1 DOCK5 DOCK8 DPP7 DST DSTN DUSP16 DYRK1A EBF1 EDARADD EEF2 EEPD1 EFCAB14 EFNA5 EGFR
EHBP1 EHD2 EIF4G3 ELMO1 ELOF1 ENAH EPB41 EPHB2 EPHX1 ERC1 ERC2 ESYT2 ETS2 EVA1C EVI5 EXOC4 EXOC6B F5 FAM107B FAM177A1 FAT1 FBN2 FBXL18 FBXO22 FBXW11
FGD6 FHIT FMNL2 FN1 FOSL1 FOSL2 FOXP1 FRMD5 FRS2 FTO GAB2 GABRB3 GALNT1 GATAD2B GBE1 GCC2 GCLM GCNT2 GCNT3 GIPC1 GLIS3 GNAI1 GNB5 GOLGA4 GOLGB1
GOLM2 GPC1 GPCPD1 GSR GTF2IRD1 HEATR5A HIF1A HKDC1 HOMER2 HORMAD1 HSD17B14 HSPA9 IDS IFT81 IGF1R IGF2BP2 IGFBP4 IKBIP IL18 IMMP2L IPO7 IRAK2 ITGA3 ITGB1 ITGB5
KAT6A KCTD1 KDM4B KIAA0319 KIF3C KIFC3 KIRREL1 KLF6 KLF7 KLHL24 KLHL5 KMT2C LACTB2 LAMB1 LDLRAD4 LGALS3BP LHFPL2 LIMCH1 LIMS1 LITAF LMCD1 LOC102724023 LRMDA LRP10 LRRFIP1
LTBP1 LUZP1 MACF1 MAML2 MAN1A2 MAP1B MAP2K4 MAPK8 MAST4 MATN2 MCU MDM2 MEF2D MELTF METTL8 MFGE8 MICU1 MICU2 MLEC MMD MRC2 MRTFA MSH3 MSI2 MTCL1
MTHFD1L MUC13 MVB12B MYH9 MYO10 MYOF NAMPT NAV2 NBEA NEBL NEDD4L NEDD9 NFAT5 NFE2L2 NHS NIBAN2 NPEPPS NR1D2 NR3C1 NR4A1 NR4A3 NR5A2 NRCAM NTN4 NXN
OPTN OSBPL1A OSMR PAIP2 PALLD PALS2 PAPPA PARD3B PARVA PCCA PCDHB16 PCSK5 PCYOX1 PDCD6IP PDE1C PDGFD PDK4 PDXK PERP PFKFB3 PHKA1 PHLDA3 PIGU PIR PLEKHH2
PLS3 PMEPA1 PPP3CA PPP4R3A PRAG1 PRICKLE2 PRKAG2 PRKCE PRKX PRSS23 PSME4 PTBP3 PTEN PTGR1 PTGS2 PTK2 PTTG1IP RAB10 RAB1A RAB2A RABGAP1 RAI14 RALGAPB RARB RARRES1
RASEF RBM20 RBM47 RBPMS RDX RERE RERG REV3L RFX7 RGS20 RHEB RHOQ RHPN2 RIN2 RNF115 RNF121 RNF13 RNF130 RNF145 RNF19A RNF213 ROBO2 ROCK2 RPL15 RPS19
RPS27L RPS6KA3 RSPO3 SAMD4A SEC24D SEMA3C SERPINE1 SETDB1 SFTPA2 SGCD SLC17A5 SLC22A23 SLC23A1 SLC25A33 SLC35B4 SLC35E3 SLC35F3 SLC39A11 SLC7A11 SLC7A5 SMAD3 SMIM14 SMIM29 SMURF1 SNAP25
SNTB2 SOS2 SOX4 SP3 SPECC1 SPIDR SPPL3 SQSTM1 STAT6 STAU2 STOM STX1A STX3 SUCO SULF2 SVIL SYNE2 SYTL2 TANC2 TARBP1 TAX1BP1 TBC1D16 TBC1D8 TBK1 TCF12
TCP11L1 TEAD1 TECPR2 TFDP2 TFPI2 TGFB2 TGFBI TGFBR2 TIGAR TIMP2 TM4SF20 TM7SF3 TMBIM6 TMC7 TMEM117 TMEM131 TMEM156 TMEM263 TNFRSF10B TNFRSF10D TNFSF15 TNRC18 TNRC6B TNS3 TP53I3
TP63 TPCN1 TPD52L1 TRAM1 TRAPPC9 TRIML2 TRIO TRIP12 TRPM7 TSPAN14 TXNRD1 UBAP1 UBAP2 UBE2H UBL4A UBR4 UEVLD UNK USP36 VPS13C VPS13D VPS53 VPS8 VTN WDR72
WNK1 WNT7B WSB1 WWC1 WWP1 XPC YAP1 YES1 YIPF4 YIPF5 YTHDF3 ZBTB20 ZBTB38 ZBTB4 ZFAND6 ZFHX3 ZFX ZFYVE16 ZKSCAN1 ZMAT3 ZMYND8 ZNF33A ZNF33B ZNF532 ZSWIM6

Down-regulated or lower (500):
RPL23A, ZNF394, TASOR2, PDLIM5, MYO1D, MTDH, KMT2A, TOP6BL, FAM222B, CD44, GFPT1, CORO2A, TATDN1, GDI2, MSRA, ACTN4, FLNB, DHDDS, MYO1E, ZNF786, SMG1, EZR, SEC11A, TBL1X, RAD51B,
HDGF, ARB2A, JPT1, SMC3, RBL1, LRP6, CTBP2, RBM6, PRRC2C, RBFOX3, IQGAP2, FKBP5, MPRIP, ADGRG6, SET, MKI67, NPM1, GOLM1, BLTP3B, RPS2, FAF2, RAPH1, YWHAB, MUC5AC, RPTOR,
STIM1, S100A6, VPS72, ROCK1, CERS6, HSD17B11, POLK, PDE4D, KANSL1, UBE2Z, ATF7IP2, PRC1, NCKAP5, OLA1, CRK, AP1M2, FADS2, SKP1, AMBRA1, GLG1, ANAPC11, PNISR, ACACA, RPRD2, SUPT6H,
ELF3, RNF138, MPHOSPH9, USP53, SEPTIN6, DGKD, PKM, KDM2A, ASPH, HM13, KIF11, ASPM, TP53, TCF7L2, COX8A, MRPS35, BRIP1, NUFIP2, CEP290, BCAP31, RPS12, FDPS, DENND1A, HNRNPUL1, ACTG1,
EIF5B, ANXA1, BSG, TMOD3, TPM4, TM4SF1, UGGT1, P3H4, RPL6, CCDC138, SSR2, RPS16, GPBP1, GIGYF2, ASAP2, HSPD1, C1QBP, SKA2, TUBA1B, PCDH9, ROBO1, NHSL1, LUC7L3, COX5A, PPP6R3,
LPGAT1, R3HDM2, NUP153, FGG, EIF5AL1, NUP107, CEACAM6, PLAUR, FRMD3, DAPK1, REV1, DNAJC5, SLC3A2, HSP90AB1, EIF4G1, PCGF5, PAQR5, PTPRK, GRB2, ARHGAP26, FUT8, STAU1, DPP8, NOSTRIN, ARHGEF2,
MYO19, CBFB, GAPDH, FBXO42, CMSS1, WDR43, YWHAE, LDHA, GPRC5A, LRPPRC, WDFY3, FLNA, ACTR2, NUSAP1, PA2G4, RSL1D1, PDE8A, CNKSR3, UBE3C, PCM1, AK3, SLC25A2, FCGBP, ECT2, MLPH,
FNBP4, KIF22, FUS, MACROD2, EGLN1, SLTM, NCOA3, VDAC1, TUBB, NUCKS1, ZNF618, MORF4L2, PPP2R2A, FRK, PHGDH, CEP112, LGR4, SMC4, STX8, MARK3, RPLP1, KDELR1, ATXN1, TUBGCP5, SLC19A1,
KIAA1958, PAPOLA, CHPT1, TESC, LPP, IGF2BP3, TMPO, RPLP2, WDHD1, TAF15, FGA, CCNY, CELSR1, NCBP3, RUVBL2, VRK1, RAD18, LARGE1, ANLN, MGST3, BRCA1, SCD, ST6GAL2, IGF2BP1, RPS21,
GMPS, PSMA4, SLC41A2, PPIB, NPAS2, FBXO17, CAPNS1, KRT81, METTL16, KRT8, LRRK2, RPL30, BRCA2, COP1, POTEF, UBA2, AHNAK, SNRPA, TCERG1, RNF43, LTBP4, EML4, GCFC2, RREB1, KATNBL1,
WWOX, LSM14A, RBFOX2, KDM4C, HSP90B1, AOPEP, CTCF, FAM13A, PTMS, ARHGAP11B, RHOF, FANCI, GOT2, CCDC88A, CENPF, BAZ2A, PSMD12, PFN1, THSD7A, JMJD1C, GMDS, L2HGDH, ANP32B, CSGALNACT1, TOP2A,
MYO18A, NQO1, P4HA1, RPS6, TRAF3, DNM2, RPS8, MTUS1, RBBP8, FAM168A, HIP1, MELK, TMEM87A, ARID2, SND1, MAST2, SERINC5, CNOT4, EDF1, IGBP1, FBXO16, SLC1A5, TAOK1, GRAMD1B, POLA1,
PLS1, XPO1, ERRFI1, SBF2, ELF2, CEMIP, PRDX1, AARS1, NAA25, TNPO1, TCOF1, LLGL2, NCOA2, HS6ST1, EEF1D, TGFBR3, KRT7, MYRF, RPL7A, VMP1, CEP128, BZW2, CAND1, NSD2, WARS1,
LAMA5, RSF1, AK1, VPS13B, NUP210, TANGO6, ATP6V0A1, PABPC1, EXT1, FOXK2, STK40, NHP2, PLCB4, ATAD2, SCN8A, CAMKMT, KPNB1, PTBP2, TYW1, CLIP2, GCN1, TPI1, CATSPERB, DPYSL2, MAP7,
DHX8, CRTC3, FARP1, CMC2, GNPDA1, SEC63, NOP56, HNRNPA3, MISP, HNRNPU, AKR1C3, PRKCA, SMCHD1, HERC4, TMTC2, NUP88, ZC3HAV1, PDSS1, KNTC1, PIBF1, CD46, RALGAPA1, RGS3, RPS20, NR6A1,
VCL, SNRPD2, RILPL1, ATAD5, ATRAID, PRKDC, PRPF3, ATN1, SHANK2, PDE10A, RPS9, LDLR, B4GALT5, TNPO2, DIAPH3, ZNF146, ABCC2, THRB, EIF4A1, ZRANB3, RHOA, CSNK2A2, CACNA1D, KLHL29, MIER1,
KLF12, PRR11, VKORC1L1, YWHAQ, ETV4, SEC23B, ANXA2, TET3, H2AC6, XRCC5, TTLL6, DMXL2, RCL1, PCED1B, CAMK2D, NCAPD2, MCM8, MIS18BP1, PPCDC, CHD1, EIF3B, TKT, TTLL10, UBE2R2, TMSB10,
THSD4, CARS1, SCAI, RPL23, ASH1L, H2AZ2, KDM3B, SLC12A2, DTL, LOC112694756, MMS22L, MAP3K20, KYNU, KARS1, TASP1, NAP1L1, CELF1, ANP32A, GSPT1, POLR2L, TPR, TMEM120B, MTHFD1, FBXW8, LMNA,
TFCP2, DCP1A, AKR1B10, SUPT5H, CNTNAP3B, MEF2A, PCGF6, NOP58, RCOR1, PTGES3, ETF1, MED13L, LRBA, TANK, CENPP, DENND5B, AGR2, FANCA, CNTN1, MED13, ABCC3, P4HB, GRIK5, AKR1C2, ARHGDIA,
SPRED2, SFPQ, IARS1, SPAG1, TAF1D, SYCP2, RPL19, ENO1, NUP160, DDX56, SCFD2, BAZ1B, UGDH, DDX52, RPN2, GULP1, RPS5, RNASE12, TPX2, KRT18, CACNA2D1, OPA3, OPHN1, SLX4IP, SNRPB
